Safinamide
Homo sapiens, Enrichr library LINCS L1000 Chem Pert Consensus Sigs

Set type: genes differentially expressed after treatment with a drug or compound
Resource: https://maayanlab.cloud/sigcom-lincs/#/Download

Up-regulated or higher (247):
A2M ABCA2 ABCA5 ABCC4 ABCD3 ACAT2 ACSL1 ADD3 ADGRF5 AGO3 AKR7A2 ALPK3 ANKRD46 ANXA4 APOLD1 ARHGAP29 ARMCX2 ASS1 ATF1 ATP5ME BAHCC1 BCAR3 BCAS1 BEX1 BEX3
BEX4 BHMT2 BMPR1A BPIFA1 BST2 CA3 CALCA CAND2 CBX1 CCL20 CCL8 CCNB1 CCNB2 CCNG2 CD93 CDCA4 CDKN2C CDKN3 CGRRF1 CHI3L1 CILP CLEC3B COL16A1 COL2A1 COL3A1
COL4A3 COL9A2 COX7A1 CPVL CREB1 CRYAB CSTF3 CXCL10 CXCL3 CXCL9 CYCS DAPK1 DBN1 DCPH1 DDX3Y DEGS1 DHDDS DLC1 DNAJA3 DNAJB14 DNM1L DPP4 DPYSL2 DVL1 E2F8
EDRF1 EFEMP2 EIF1AY ENOPH1 ENPEP ENPP1 ETNK1 F8 FAP FBXL5 FGL2 FKBP14 FNBP1 FSTL1 GAS1 GCH1 GPATCH8 GPR137B GPR183 GPX3 GSTA4 GSTM3 GSTT1 HAUS3 HELLS
HK2 HMGB3 HNRNPAB HOXC10 HOXC6 HTRA1 IFI44L IFI6 IL11RA IMPA2 IPO13 IPO5 ITGB2 JAG2 KAZN KCNN2 KCTD12 KDM5D KHNYN KIF18B KIF5B KLHL41 LGALS3BP LPCAT1 LUM
LY6E LYN LYZ MAGED1 MAMLD1 MAP3K7CL MBP MED21 MELK MEOX1 MGAT2 MGP MMP2 MORF4L1 MRPL3 MSANTD2 MTCL2 MXRA8 MYBL1 NID2 NKG7 NOTCH1 NOTCH2 NOTCH2NLA NREP
NSD2 NUP160 NVL NXN NYNRIN OBSL1 PBX3 PCGF3 PCLAF PCNA PDE10A PDGFD PDHX PEG10 PFN2 PHACTR2 PHC2 PHTF2 PIK3C2B PLA1A PLA2G2A PLAAT3 PLAC8 PLEK PLEKHM1
PNN POSTN PPP1R1A PRKD1 PTER PTGER3 PTGER4 PTPRE PTTG1IP RAB29 RACGAP1 RAD21 RCHY1 RCOR1 RGS5 RIDA RPS4Y1 RUFY3 SACS SALL2 SAR1A SFTPB SIDT2 SKP2 SLC20A1
SLC25A16 SLC2A10 SLC4A4 SLC6A8 SMCHD1 SMPX SOBP SPART SPATA20 SPON2 SPRY2 STEAP1 STK10 SULT1C2 TARDBP TFF1 TFF2 THAP12 TIMP3 TJP2 TLE2 TMEM106C TMEM131L TMEM165 TMEM176B
TMT1A TNFAIP6 TNNI1 TNNI2 TOP2A TRAPPC3 TRIM22 TSPAN8 TSPYL5 TTC39A TTN TYMS USO1 USP13 USP9Y VASH1 VASH2 VCAM1 VDAC1 ZBTB20 ZNF106 ZNF83

Down-regulated or lower (246):
FABP4, SEMA3C, CTTN, ST14, SERHL2, CDKN1A, PERP, CNR1, NUDT9, TAL1, ESR1, CLTB, TPBG, KIF5C, CXCL12, CSGALNACT1, WASHC4, CXADR, ISG20, CST6, ELF1, RNF167, SCN3A, PCSK1, COBL,
ELL2, MMP7, IL17RB, TKT, C3, HMGA1, MAGEA6, ARNT2, SNAP25, ADD2, ZBTB16, ALAS2, FSD1, DKK1, PDZK1IP1, CALML5, NEBL, TRAF3IP2, S100A7, DSC3, TPD52L1, CD247, NRGN, RAB25, RUBCNL,
GATA3, LTF, THBS1, CNN1, PON3, EMP1, GSTZ1, SPRR3, AQP3, SHC1, DEFB1, IGFBP6, SOX9, FADD, HMGCS2, CD52, GAS6, ABCG2, PI3, ACP5, DNAJC7, PDE8B, NELL2, ZNF395, EGR1,
IL18, PPOX, CLCA2, KRT7, PEA15, SYT1, EGR3, GADD45B, CTSB, LMO4, EPHX2, ABLIM1, RND3, DLD, DLK1, TARBP1, DACH1, TOR3A, KLRK1, ABHD5, MAGEA3, RBMS1, SNCA, CAST, AHSP,
RARRES1, CEMIP, ACTN1, PSPC1, TFR2, NUP85, IMPDH2, ERBB4, GNG4, ALCAM, FKBP11, RFC2, TPM4, ANXA1, ACTG2, EIF5A, OLFM4, CCL18, S100A9, MET, TGFBI, FGF9, SERPINB4, CLU, SCEL,
HSPA2, GRB7, IDH2, RGS4, AZGP1, IL15, CD59, PMP22, LRRN3, GRIA2, CHD1L, JAG1, MYLK, SPRR1B, CD9, ERP29, ANO1, STARD3, KYNU, HPGD, CDC20, GBP2, GPM6A, PIP, SLPI,
HACD1, UTP14A, PDE4B, SPP1, CNTN1, NT5E, CYP2A6, MAN1A1, CD44, IDE, CAV1, ALDH3B2, LY6D, ID1, DNAJC6, C1S, TNFSF10, PEBP1, LIMCH1, ITGB6, ID4, TGFBR2, ACKR1, CARTPT, KLK10,
SLC4A1, PRKCH, PDE2A, NTRK2, GNAI1, ADH1B, MKNK2, RELB, CHGB, TSC22D1, ZFP36L2, TUBB2A, PCDH9, AMMECR1, FXYD5, UGT2B28, S100A8, CSTA, DDIT4, ACP6, ADM, PGAP3, IL20RA, ITGB1BP1, KRT81,
GPM6B, SND1, HBD, BLVRB, SDC1, KLK8, METRN, NDFIP1, SCGB1D2, NLRP2, STOM, TGM2, ITGB4, ARG1, KRT6A, CES1, DKK3, STMN2, CLDN8, DHRS3, PRKACB, AGTR1, UFC1, EPHB2, MICAL2,
KRT6B, GABBR2, FOXO1, PID1, ITK, SLC22A4, NR2F1, SH3GL2, DLST, CMPK1, GYPC, KRT1, DAXX, VAV3, DDX1, ID3, SCGB2A2, RGCC, GEM, MYH11, HLA-DQA1
